# Nocodazole

Organism: Homo sapiens
Source: Enrichr library LINCS L1000 Chem Pert Consensus Sigs
Set type: genes differentially expressed after treatment with a drug or compound
Resource: https://maayanlab.cloud/sigcom-lincs/#/Download

Up-regulated or higher (242):
TPSAB1, TGFB1I1, PLEK2, IRS1, IL7R, F3, SEC62, CDCP1, ACTN1, MAPKAPK2, SCUBE2, CAPN2, CLIC3, SLAMF7, FTSJ1, MXRA7, ANPEP, PAK4, LASP1, DDX39A, NT5E, RHOC, PEA15, DVL1, OSBPL3,
TIMM13, P3H2, ITGA5, GYG1, WDR1, AZGP1, CAVIN1, HACD1, TLE1, GNB1, OLFM4, ANXA1, ACTN4, PIEZO1, MT1HL1, LEFTY1, NPTX2, DLGAP4, LOXL2, CDC42BPB, MT1G, METTL5, HPCAL1, MYH9, REXO2,
TNC, AURKA, JCHAIN, NMU, NACC2, CSRP1, MT1H, JPT1, CD53, MYBL1, DRAP1, CCN1, CCDC86, TACC3, SMS, WNT5B, CUX2, CHRDL1, EIF3B, ODC1, PBK, ASPM, FZD5, ILK, CD14,
MICAL2, CCNB2, TRPS1, DDX10, STK17A, NOP16, RHOF, LARS2, PRKCA, ITGA3, TGFB1, GRB10, DKK3, CDA, EPCAM, FLNC, MTIF2, JMJD6, PDLIM7, SLC39A8, DES, FERMT2, FXYD5, NFU1, ADAM9,
SMTN, AKT1, USP13, ARHGDIA, LARP1, PPP3CA, CAV1, DUSP3, PHLDA1, MGLL, SACM1L, MT1M, MT1E, KIF20A, GLIPR1, SOX9, KPNA2, DUSP7, ACOT9, TNFRSF12A, LAMC2, TRAPPC3, KIF23, WSB2, ST6GAL1,
OXTR, KIF5B, ACTC1, KRT17, UTP14A, NDC80, WWC1, DLC1, S100A2, TPM4, AREG, ZNF185, RALB, CDKN3, KIF14, CCT6A, PLK2, CENPE, LBR, IDO1, TRIM14, COTL1, DLGAP5, IRAK1, SATB2,
CAB39, TFF1, COCH, KLK2, SLC35F2, CLIC1, TIMP1, STK26, NXN, KRT14, TPSB2, PKP4, NCK2, MMP7, GPSM2, SEC14L1, VAMP8, CAV2, TMEM158, RGS10, INHBB, UBE2S, MT1X, SPHK1, CARD10,
PTTG1IP, GTSE1, MYL9, MT1F, ARL4A, BIK, TUBA4A, CDCA8, RND3, GAS2L1, CDR2L, CCNB1, ALCAM, PFKP, TPM1, MT2A, BIRC2, EMP3, SLC9D1, MICALL1, PSMD9, TNNT1, FGF13, BIRC5, COL4A6,
ANKRD27, PLK1, PDGFC, S100A12, NNMT, GTF3A, RRS1, CDC42EP3, GNA11, CDC20, LRRC59, ZYX, CCNA2, CDCA3, GAS6, ITGB4, CLIC5, HMMR, DEPDC1, TGFBI, ANXA3, LSM5, GAL, HMG20B, FOSL1,
ITGA6, AXL, NELL2, TBC1D1, LAMA3, FLNA, EPHA2, ASAP2, BUB1, CENPF, SDC2, PODXL, MFSD12, MYO5A, PSRC1, TBC1D2, MAP7D1

Down-regulated or lower (247):
ABHD4, ACTA2, ADM, AEBP1, AHCY, AHR, AKR1B10, AKR1C1, AKR1C2, AKR1C3, ALDH1A1, ALDH2, ALDH3A1, ALDH6A1, ALDOC, AP3M2, AR, ARHGAP32, ASCL1, ASPH, ASPN, ATAD2, ATP1B1, ATP9A, BEX4,
BHLHE41, BNIP3L, C1R, C1S, C3, CANX, CCNE2, CD200, CD99, CDC45, CDC6, CDCA4, CDK1, CDK2, CES1, CFH, CFI, CHAC1, CHEK2, COL1A1, COL1A2, COL3A1, COL5A2, COL6A3, CPD,
CRIP1, CRYL1, CTSK, CXCL10, CYB5A, DCAF16, DCN, DDIT3, DDIT4, DDR2, DDT, DDX11, DDX60, DEPP1, DHFR, DHX40, DNAJB1, DNAJB9, DTL, DUSP11, DUSP2, DUSP6, EAPP, ECHDC2, ECM2,
EED, EGFL6, ENO2, EPHX1, ERGIC3, EZH2, FABP7, FBLN1, FEN1, FIS1, FMO2, FMO5, FMOD, FOXJ3, FRY, GATM, GCH1, GINS1, GNPDA1, GOLGB1, GPC3, GPX2, GSTA4, HADH, HBP1,
HELLS, HES1, HILPDA, HLA-B, HLA-F, HMOX1, HOXA5, HPGD, HSPA1A, HSPA6, ID2, ID4, IDH1, IFI27, IFI44, IFI44L, IFI6, IFIT1, IFITM1, IFNGR1, IGFBP5, IRF9, ITM2A, KCNJ2, KDM5A,
KDM5D, KRT13, LGALS3BP, LGALS9, LIG1, LRRC17, LUM, MAB21L1, MAGED1, MBP, MCM2, MCM3, MCM4, MCM5, MCM6, MDK, MELK, MFAP4, MGP, MLLT11, MOAP1, MORC4, MSH6, MTHFD2, MX1,
MXI1, MXRA5, MYH10, NFKBIA, NID1, NID2, NISCH, NMB, NOP53, NOTCH3, NQO1, NR4A1, NUSAP1, OAS1, OLFML2A, OSER1, P4HA1, PCLAF, PCNA, PCSK5, PDGFD, PDGFRL, PFKM, PGD, PHGDH,
PIR, PLTP, PPP1R3C, PSAP, PSIP1, PTGIS, PTPRD, RAD51AP1, RAD9A, RBBP4, RCBTB2, RFC2, RNF128, RNMT, ROBO1, RPS4Y1, RRM1, RRM2, RUFY3, SCD, SCPEP1, SELENOP, SERPINB3, SFRP4, SLC16A4,
SLC25A6, SLC2A3, SMPDL3A, SPINK1, SPRY1, SRP54, SSPN, STAT1, TAF7, TCEAL9, TCIM, TESC, TFDP2, THBS2, TM7SF2, TMED10, TMEM135, TMEM176A, TMEM176B, TMEM38B, TMEM97, TMPO, TNFAIP3, TNFSF10, TOMM70,
TOP2A, TOPBP1, TOR1AIP1, TRIM22, TSPAN6, TSPAN8, TTC17, TYMS, UBE2A, UBE2C, UBR7, UCP2, USP1, USP18, VCAM1, VLDLR, VPS72, WEE1, WWTR1, ZBTB35, ZSCAN18, ZWINT
